# LJP009 PC3 24H-dasatinib-0.12

Organism: Homo sapiens
Source: Enrichr library LINCS L1000 Chem Pert
Set type: genes differentially expressed after treatment with a drug or compound
Resource: https://clue.io/

Up-regulated or higher (59):
AKAP8L ATP9A BACE2 C3 CCN2 CD55 CDK5RAP3 CHN2 CPM CSGALNACT1 DEPTOR DPP4 DYNLT3 ENC1 ETV1 GREM1 GSAP GSDMB IRS2 ITGB4 KCNJ2 KCNN4 KLF5 KLK10 KLK11
LXN LYZ MANSC1 MAP7 MEIS1 MLPH MSLN MYO5C MZF1 NEAT1 NT5E NUPR1 P4HTM PAN2 PDGFC PIR PLS1 RARRES1 RGCC RSRP1 SEL1L3 SIK1 SLC14A1 SLC4A4 TCN1
TFF1 TKT TM4SF1 TMEM164 TOB1 TPCN1 TRAPPC6A TSPAN8 TXNIP

Down-regulated or lower (50):
APOBEC3A BIN1 CASP7 CD8A CDA CDC42EP3 CXCL12 CXCL13 DCLK1 DPT ENPEP EZH2 FABP7 FOSL1 GAL GINS2 GLS HDGFL3 HILPDA HMOX1 HOXB7 IFIT1 IGFBP3 MAP1B ME2
MICU2 NAMPT NDN NETO2 NID1 OLFML3 PGAM1 POLE2 POLR2I PTHLH RHOB SCGB2A2 SRD5A1 STMN1 TBCB TGFBI TNFAIP6 TNFAIP8 TUBB2A TUBB2B TUSC3 TXNDC9 YWHAQ ZFP36L1 ZMYM2
